HELLS
Homo sapiens, Harmonizome dataset CM4AI KOLF21J CRISPRi Gene Perturbation Atlas

helicase, lymphoid-specific. This gene encodes a lymphoid-specific helicase. Other helicases function in processes involving DNA strand separation, including replication, repair, recombination, and transcription. This protein is thought to be involved with cellular proliferation and may play a role in leukemogenesis. Alternatively spliced transcript variants encoding different isoforms have been identified. [provided by RefSeq, Jan 2014] (NCBI Entrez Gene Database, 3070)

Set type: gene perturbation
Association: gene-gene perturbation associations by differential expression of gene A following perturbation of gene B
Measurement: gene expression by RNA-seq

Increased expression (234):
SLC5A7, MTTP, KCNJ1, SYCP3, CEP295NL, SIGLEC9, SCNN1G, SSTR5, CCL3L3, GIMAP4, ALPK2, GJB5, PROB1, SLC5A1, FAM167B, USP26, CHRND, COLEC10, SPINK4, HCRTR1, PCDHB9, TM4SF4, OR10A2, ARHGEF19, ANKRD34A,
PTGFR, GALR3, ITIH6, STEAP4, BOLA2, FAM161B, RASGRF1, NFE2, PRG2, IRX3, PASD1, ACOT12, HBZ, ADAMTSL2, SFTPB, BSX, F7, CRH, MAGED4, TMEM82, C8orf74, SOWAHB, LONRF3, IL17B, EQTN,
TMEM276-ZFTRAF1, ZNF600, OR52E5, CSAG2, ZG16B, TINAG, LTA, PCDHGC5, PNPLA1, PM20D2, OOSP1, PROZ, HTRA4, CATSPERT, DRC5, CFAP97D2, H4C12, H4C14, MINDY4B, CFAP276, FAM241A, ZAR1, LTB4R2, BARX2, CLDN22,
SLC9A2, NTRK2, SAXO3, SMOC2, SIX2, SIX6, TMEM212, PLEKHG7, UPK3B, LURAP1L, NAPSA, ZNF98, FPR1, APOBEC4, AWAT2, HAPLN2, NR1I3, GOLGA6L4, GAPDHS, CCR6, ACTL10, OR2A25, FPR2, CLEC12A, CYP26B1,
RTBDN, FSHR, SMIM23, HLA-DOB, NOX1, QNG1, KCNV2, RSPH10B2, MAMDC4, RGS12, SLC17A8, GRIN1, APLNR, SMIM17, KCNK9, PDCD1LG2, KCNK3, TIGD3, OLFML1, OAZ3, CHI3L2, TEKT1, ISL2, SERPINA5, TIPE2,
NUPR1, PCDHGA4, C2CD4B, DRD2, PSKH2, CBX8, CLEC4G, RAB40AL, SPINK9, C8orf89, FBXO40, CALHM1, PRH2, OR5B2, CYBB, APOL3, MGP, KCNA2, F2RL2, SLITRK6, ADGRF5, PLA2G2C, GPR150, FAM151A, TMEM86B,
LAMP5, TAS2R46, PMS2, CFI, LY6G6C, LRRC24, LYZL1, TRPM8, SFTA2, EPX, MYADML2, FCN3, AKR7A3, CMTM5, GABRG1, LRRC36, CLEC4A, HSD11B1, PCDHGB2, SPRN, CALML5, DCAF12L2, CROCC2, CCNI2, C1orf105,
ACKR1, SLC25A31, CA5B, SACK1E, PET117, ASNSD1, PIGBOS1, SART3, ABCG5, LETM1, IDO2, MIGA2, KCNK6, SLC7A2, NSMCE2, CFAP97, CMAS, RPP38, DUSP23, MYO5A, ITSN2, HINT3, SRSF8, PNPT1, NDUFV2,
NSG1, VAT1L, CABLES1, OBSCN, SRFBP1, TMEM265, SPAG1, FDPS, CCDC7, XIAP, LIN7C, PPP1R9A, DHX15, PLOD1, ZNF33A, QRSL1, ZNF24, NPAT, FBXW5, SHISA2, SLC9A7, NFIA, POLR3G, PTS, SPAG7,
STIL, RALB, DUSP11, SLC5A5, MAPK15, RBM22, INTS5, ZSCAN9, TOMM20

Decreased expression (108):
AADACL3, CHRNB4, CD48, SHISA3, BRICD5, KCTD4, RUNX3, TMEM45B, MIS18A, PDE5A, LCP1, TNPO3, CYP27B1, RASSF6, TTC6, PEX19, SLC15A5, NINJ1, CYB561D1, RALGAPA2, MAGEA4, GCKR, TTPA, HRH3, HELLS,
RAB42, NGB, ALDH1A1, KCNA3, KLHL10, KLK14, H4C8, SPHKAP, GDPD3, EXD1, C17orf114, DNAAF1, ABCA9, EME1, RPL28, CPVL, TBC1D8, KCNS1, FAM13C, FICD, MNT, PNPLA7, SLC10A1, ATF6, PRTFDC1,
C7orf78, CSAG3, CA4, CNR2, CNGB3, FAM76A, NOAZFP, HOMEZ, C1orf21, RAP2C, ATP8B2, ZNF277, SYNGR2, CMIP, RAPH1, STARD3NL, TNNC2, DENR, ZNF578, STK33, GLB1L2, ACTG2, SLC34A2, ZNF709, PUM1,
RELT, KIAA0408, STC1, MED14, ANP32A, DNAJB4, YWHAE, ICOSLG, SLC7A14, CACNG8, KCND2, RHD, SMU1, TBC1D5, EFCAB8, LMO7, NETO1, CAV2, B9D1, SPRY4, FOXP4, NATD1, ELOVL2, UNC5C, PPP1R12A,
ZNF280C, TLCD4, EIF4G3, TUG1, MYRFL, REL, TAF5, DMXL2
